Organism: Homo sapiens
Source: Harmonizome dataset LINCS L1000 CMAP Signatures of Differentially Expressed Genes for Small Molecules
Set type: small molecule perturbation
Association: gene-small molecule associations by differential expression of gene following small molecule perturbation
Measurement: gene expression by L1000 assay

Increased expression (51):
G3BP1, TUBB2B, BNIP3L, CLDN10, POLR2K, ANKRD36B, LPCAT1, SIK1, CD24, UFM1, ENC1, AUTS2, C6orf62, RBPMS, NR1D2, KRT17, SOX9, ZNF264, S100A14, TFPI2, RAI14, RNF167, KRAS, TMEM45A, NRIP1,
S100A9, AQP3, ZNF395, CST6, BASP1, 1060P11.3, SNAI2, VLDLR, HDGFL3, TSEN2, STC1, DSP, SMC3, HIF1A, USP22, SELENOP, MMD, UBE3C, TRIB1, GPM6B, ANKRD10, TOX3, S100A8, S100A7, VCAM1,
GULP1

Decreased expression (23):
- MAOA (monoamine oxidase A)
- SPOCK1 (SPARC (osteonectin), cwcv and kazal like domains proteoglycan 1)
- GPX3 (glutathione peroxidase 3)
- MGP (matrix Gla protein)
- IL1R2 (interleukin 1 receptor type 2)
- PLAC8 (placenta associated 8)
- CCN2 (cellular communication network factor 2)
- BEX1 (brain expressed X-linked 1)
- HEBP2 (heme binding protein 2)
- LGALS1 (galectin 1)
- CES1 (carboxylesterase 1)
- IER3 (immediate early response 3)
- RGS5 (regulator of G protein signaling 5)
- VWF (von Willebrand factor)
- PRAME (PRAME nuclear receptor transcriptional regulator)
- IGF2BP3 (insulin like growth factor 2 mRNA binding protein 3)
- ANPEP (alanyl aminopeptidase, membrane)
- SPTBN1 (spectrin beta, non-erythrocytic 1)
- AZGP1 (alpha-2-glycoprotein 1, zinc-binding)
- CA12 (carbonic anhydrase 12)
- PTX3 (pentraxin 3)
- TM4SF1 (transmembrane 4 L six family member 1)
- TF (transferrin)

Gene list: BRD-K23875128_Rho kinase inhibitor III [rockout]_SW620_6.0_h_10.0_um
